Gene list: BRD-K80888628
Species: Homo sapiens
Database: Harmonizome dataset LINCS L1000 CMAP Chemical Perturbation Consensus Signatures
Set type: small molecule perturbation
Association: gene-small molecule associations by differential expression of gene following small molecule perturbation
Measurement: gene expression by L1000 assay

Increased expression (236):
ADGRA3, MSRA, ENOSF1, IFNB1, DENND2D, CFL1, SLC12A3, KLF2, GPRC5D, TREML2, USP2, CA4, KRT10, CADPS2, IL1B, PGLYRP1, RNASET2, SH3GL2, ZER1, FHIT, FRAS1, DEFA4, CPM, FCGBP, ZNF835,
WTAP, HAO2, MAGEH1, GPR37, SLC4A4, TMBIM4, THBD, F3, CHIC2, BPI, SNX3, SFRP1, FCGRT, ADGRL3, CXCR2, NDRG2, LITAF, P3H2, CADM3-AS1, FCMR, LTF, TEX10, AQP2, CEACAM8, SLC22A6,
CA14, OSTM1, NMU, TMEM63A, CREBL2, EIPR1, FGF2, A2M, KLF3, RFPL3, OPHN1, BBOX1, PTMA, RNF138, GPM6B, ITM2B, PFKFB2, DHDDS, TJAP1, SLC25A24, FPR3, EDN3, MS4A3, VPS9D1, GPD1,
P2RY13, CFLAR, MAPRE1, NECAB2, CAPN3, PLBD1, SLC5A2, SLC25A37, CLN8, METTL9, SLC35D2, MMP8, COLGALT2, SEMA6D, MAD2L1BP, SLA, FPR1, FABP7, CRYAA, MOG, SIGLEC7, PTN, CCNC, ADSS2, SPINK4,
USP14, SOCS6, LILRA2, CSRP2, ERGIC3, DOC2A, SOD2, HPCAL4, S100A6, ADAT1, MCUB, EGLN1, CD177, TLR1, SATB2, CLCA4, PTP4A1, TMT1A, LMO2, ACVR2B-AS1, MAPK10, BUD23, SLC17A7, PADI2, PCDH12,
HSPA2, FLRT1, MT1F, AMD1, FMO1, CTSG, AIF1, LGMN, KRTAP5-8, PDSS2, PNMT, LIPF, ROPN1B, GFAP, SH3BGRL, PIK3CG, SIGLEC5, LSAMP, HHEX, CYRIA, MIS12, SH3YL1, CUBN, ANXA10, SLC15A2,
PTH1R, CD59, APOL5, ATP8B4, NAMPT, DAZAP2, SNU13, CYRIB, TNMD, UBE2D3, CSN1S1, PDE4B, SLC8A2, SELENOF, NPL, TRIB2, CAMP, CHMP2A, CNTN2, TRAPPC9, ACSM5, VAPA, SCAMP2, ARHGEF4, MAGEL2,
GABRP, CALB2, OGFRL1, STAT3, TREM2, TRMT2B, EMC8, CCL23, SLC13A3, CRYBB1, NEURL1, PSME3IP1, CAT, C3AR1, AMPD3, CXCL3, RPS11, PPP1CA, TSPAN13, PI3, PPIC, RTL8C, ERC2, TCTN2, MYL12A,
SLCO2B1, BCAS2, OLIG2, RRH, SPCS3, WWOX, TMEM38B, NDUFAB1, SYK, NME8, IL1R2, POU4F1, DGKG, SIDT1, DNAJA4, POM121L9P, RNASE3, MED8, SKAP2, GNA13, NCF4, RGL1, DYNLRB1, KRT19, DYNC1I1,
CALML3, MEFV, SCG5, MTHFD2L, ACACB, PSMA7, CHEK2, EZR, VPREB3, COQ10B, MYO16

Decreased expression (224):
MN1, ATXN1, FYCO1, IL3, LTA, RBCK1, MAVS, ECH1, NYNRIN, EEF1A2, DAG1, INTS8, GNRH1, VGLL3, AICDA, MINDY2, EXOSC7, ITGB3, IQSEC1, MYO9B, MYO1D, MMRN1, AOPEP, FNBP1, CACNB3,
IL15, AMACR, SCCPDH, MTOR, NDUFAF5, OAS3, IL2, HTRA2, CKAP5, SLC66A3, RSF1, SFTPA2, ADA, ZFHX3, DDX1, OSR2, IL9, FOXD2, CBX1, IFI44, CCDC28B, PSMD1, SFTPB, HLTF, MAP4K5,
EPS15, PKD1, SULF1, BPTF, CLIP3, DESI1, RNF31, LMO7, VPS54, SERTAD3, EXOC6B, VAMP5, CFTR, CYP1A1, GFRA1, FKBP15, AGMAT, TNFAIP1, LGALS14, DOCK9, FBRS, DDX41, H2BC15, ARID3A, GLT8D1,
ELF2, HOXC13, DIAPH1, NEK9, EBI3, DCUN1D2, CCNA1, INVS, TXNL4B, LUC7L3, DDX23, PCDHA2, CEP72, ANKRD36, DVL3, BAZ2A, ZNF334, JCAD, CDKN2A, BICRA, DCAF1, RGS9, IL32, GRAMD2B, EXOSC10,
SH3PXD2A, TAP1, RSAD1, SLAMF1, ASXL1, HELZ, HIGD2A, UPF2, ARFGEF1, YEATS2, TRPV2, LMCD1, PARVB, BMP1, ANGEL2, ZMYM2, IRGQ, SORL1, GTF2F2, ITSN1, MAP4K2, UPK1B, RIMBP2, COL8A1, IL21R,
KLC1, DOK4, STK3, TGM2, DDB2, GBF1, CCT3, GALNT2, XPO1, ZNF217, LZTS3, FAF2, CETN3, LY75, TBC1D2, F7, PCYT1A, POF1B, ARMH3, ANKRD26, EXTL3, POLR3B, ZNF318, LRCH1, DPP4,
NPR2, FAM30A, PMCH, RGS3, STX17, STK25, HOXC10, DRAM1, HARS1, LRRC32, SOX12, DRD1, PSME4, LAMP3, SH2B1, SMR3A, SMAD6, SLC4A1AP, PDZD7, NKTR, EFNA5, AKT1, MROH9, CRNKL1, PIEZO2,
RFX7, NPLOC4, LTBP2, CD226, RANBP2, ANKRD27, DCAF6, CYP3A4, LMNB1, MAP4K1, POFUT1, CDC42BPB, CAMKK2, TBC1D8, PFKM, PIAS3, NOAZFP, SPTAN1, PLCB4, MSX2, RGS14, ARID4B, IL4, SGMS1, IL26,
PLAG1, IFI35, OXCT1, ATAD5, ASCL1, ALPI, FSTL3, RHBDF2, SH3BP4, FKTN, RARS1, ARHGEF26, SHOX, GTSE1, EIF5B, SEC31B, TUBGCP5, BBS7, UPF3B, PKD2L2, TFPT, GUCY2C, DKK3, NAGA
